Organism: Homo sapiens
Source: Harmonizome dataset LINCS L1000 CMAP Signatures of Differentially Expressed Genes for Small Molecules
Set type: small molecule perturbation
Association: gene-small molecule associations by differential expression of gene following small molecule perturbation
Measurement: gene expression by L1000 assay

Increased expression (44):
- 1060P11.3
- ABCC6 (ATP binding cassette subfamily C member 6)
- ACSL1 (acyl-CoA synthetase long chain family member 1)
- ADIPOQ (adiponectin, C1Q and collagen domain containing)
- CADM1 (cell adhesion molecule 1)
- CASK (calcium/calmodulin dependent serine protein kinase)
- CCR7 (C-C motif chemokine receptor 7)
- CD24 (CD24 molecule)
- CDH1 (cadherin 1)
- CP (ceruloplasmin)
- DLK1 (delta like non-canonical Notch ligand 1)
- DLX5 (distal-less homeobox 5)
- EPCAM (epithelial cell adhesion molecule)
- EREG (epiregulin)
- FAM30A (family with sequence similarity 30 member A)
- GHR (growth hormone receptor)
- GPX3 (glutathione peroxidase 3)
- HBB (hemoglobin subunit beta)
- HOXB2 (homeobox B2)
- HP (haptoglobin)
- IGSF3 (immunoglobulin superfamily member 3)
- IL1R1 (interleukin 1 receptor type 1)
- LOC100505650
- MAGEA6 (MAGE family member A6)
- MECOM (MDS1 and EVI1 complex locus)
- PAX8 (paired box 8)
- PLIN1 (perilipin 1)
- PRAME (PRAME nuclear receptor transcriptional regulator)
- PRSS21 (serine protease 21)
- RGS16 (regulator of G protein signaling 16)
- SFN (stratifin)
- SLC25A14 (solute carrier family 25 member 14)
- SLC6A6 (solute carrier family 6 member 6)
- SLPI (secretory leukocyte peptidase inhibitor)
- SYNGR3 (synaptogyrin 3)
- TKTL1 (transketolase like 1)
- TNC (tenascin C)
- TNFSF10 (TNF superfamily member 10)
- TPD52L1 (TPD52 like 1)
- TXNIP (thioredoxin interacting protein)
- UPK1B (uroplakin 1B)
- WDR91 (WD repeat domain 91)
- WFDC2 (WAP four-disulfide core domain 2)
- ZCCHC14 (zinc finger CCHC-type containing 14)

Decreased expression (71):
PRUNE2, PYCARD, SPINK1, LYZ, HSPH1, COPS7A, RFTN1, BID, PDLIM5, CRIM1, NPEPL1, PLN, RND3, GALC, TAX1BP3, CELF2, MZB1, CAV1, TYROBP, SMPDL3A, PKIG, MRPS16, GUSBP11, AP1S2, MACROH2A1,
CXCL13, PTEN, DTNA, HLA-DPA1, PECAM1, TPD52L2, SPATS2L, C1QA, GTPBP8, EIF5, FSTL1, GTF3A, CHPT1, LY96, YBX3, RNF167, PTGDS, PLBD1, ITPRID2, MME, AMZ2, LSM5, PON2, MRPL57, AKR7A2,
FBP1, GPM6B, GATA6, RNASE6, LAMP2, JPT1, POLR1D, YWHAE, FABP7, JMJD6, ACTN1, CLTB, CRABP2, PMP22, MARCKS, TUBB2A, FBXO21, ZFP36L2, C1QB, PLAAT3, TPM4

Gene list: BRD-K31699485_-666_SKB_24.0_h_10.0_um
